Organism: Homo sapiens
Source: Harmonizome dataset Tahoe Therapeutics Tahoe 100M Perturbation Atlas
Set type: drug perturbation
Association: gene-drug perturbation associations by differential expression of gene following drug perturbation
Measurement: gene expression by RNA-seq

Increased expression (100):
- IGF2 (insulin like growth factor 2)
- AKAP12 (A-kinase anchoring protein 12)
- SERPINA3 (serpin family A member 3)
- DSPP (dentin sialophosphoprotein)
- ENO1 (enolase 1)
- ASPH (aspartate beta-hydroxylase)
- FN1 (fibronectin 1)
- DCBLD2 (discoidin, CUB and LCCL domain containing 2)
- SPTBN1 (spectrin beta, non-erythrocytic 1)
- SVIL (supervillin)
- PDLIM5 (PDZ and LIM domain 5)
- HIVEP2 (HIVEP zinc finger 2)
- FRMD5 (FERM domain containing 5)
- EXT1 (exostosin glycosyltransferase 1)
- LDHA (lactate dehydrogenase A)
- C3 (complement C3)
- FAT1 (FAT atypical cadherin 1)
- LPP (LIM domain containing preferred translocation partner in lipoma)
- GRB10 (growth factor receptor bound protein 10)
- PEG3 (paternally expressed 3)
- STAT1 (signal transducer and activator of transcription 1)
- TPM4 (tropomyosin 4)
- SAMD4A (sterile alpha motif domain containing 4A)
- DST (dystonin)
- MYH9 (myosin heavy chain 9)
- FAM107B (family with sequence similarity 107 member B)
- ANKRD1 (ankyrin repeat domain 1)
- TF (transferrin)
- AGAP1 (ArfGAP with GTPase domain, ankyrin repeat and PH domain 1)
- CANX (calnexin)
- PLCB1 (phospholipase C beta 1)
- GCLC (glutamate-cysteine ligase catalytic subunit)
- EEF2 (eukaryotic translation elongation factor 2)
- PLIN2 (perilipin 2)
- MBNL2 (muscleblind like splicing regulator 2)
- FOXP1 (forkhead box P1)
- KRT18 (keratin 18)
- HSP90AB1 (heat shock protein 90 alpha family class B member 1)
- KYNU (kynureninase)
- VCL (vinculin)
- KRT8 (keratin 8)
- ATXN1 (ataxin 1)
- TRIO (trio Rho guanine nucleotide exchange factor)
- HSPA5 (heat shock protein family A (Hsp70) member 5)
- HSP90B1 (heat shock protein 90 beta family member 1)
- TXNRD1 (thioredoxin reductase 1)
- APLP2 (amyloid beta precursor like protein 2)
- POTEF (POTE ankyrin domain family member F)
- MYO1E (myosin IE)
- UBC (ubiquitin C)
- SPATS2L (spermatogenesis associated serine rich 2 like)
- ERO1A (endoplasmic reticulum oxidoreductase 1 alpha)
- ZBTB20 (zinc finger and BTB domain containing 20)
- MAML2 (mastermind like transcriptional coactivator 2)
- DNAJB1 (DnaJ heat shock protein family (Hsp40) member B1)
- RNF213 (ring finger protein 213)
- TMSB10 (thymosin beta 10)
- SRGAP1 (SLIT-ROBO Rho GTPase activating protein 1)
- LMO7 (LIM domain 7)
- EEF1A1 (eukaryotic translation elongation factor 1 alpha 1)
- PALLD (palladin, cytoskeletal associated protein)
- RPL3 (ribosomal protein L3)
- SOD2 (superoxide dismutase 2)
- TPM1 (tropomyosin 1)
- AKAP9 (A-kinase anchoring protein 9)
- GFPT1 (glutamine--fructose-6-phosphate transaminase 1)
- VCAN (versican)
- SP100 (SP100 nuclear body protein)
- YWHAZ (tyrosine 3-monooxygenase/tryptophan 5-monooxygenase activation protein zeta)
- CD55 (CD55 molecule (Cromer blood group))
- LIMS1 (LIM zinc finger domain containing 1)
- ITGAV (integrin subunit alpha V)
- AHSG (alpha 2-HS glycoprotein)
- GPC6 (glypican 6)
- TNS1 (tensin 1)
- PAWR (pro-apoptotic WT1 regulator)
- ACTR3 (actin related protein 3)
- MAP1B (microtubule associated protein 1B)
- YWHAE (tyrosine 3-monooxygenase/tryptophan 5-monooxygenase activation protein epsilon)
- CTSB (cathepsin B)
- PITPNC1 (phosphatidylinositol transfer protein cytoplasmic 1)
- VEGFA (vascular endothelial growth factor A)
- ACTG1 (actin gamma 1)
- CRIM1 (cysteine rich transmembrane BMP regulator 1)
- MACF1 (microtubule actin crosslinking factor 1)
- P4HB (prolyl 4-hydroxylase subunit beta)
- GOLGB1 (golgin B1)
- NEDD9 (neural precursor cell expressed, developmentally down-regulated 9)
- ATP1A4 (ATPase Na+/K+ transporting subunit alpha 4)
- AHNAK (AHNAK nucleoprotein)
- SYNE1 (spectrin repeat containing nuclear envelope protein 1)
- ANXA2 (annexin A2)
- STC2 (stanniocalcin 2)
- RAB10 (RAB10, member RAS oncogene family)
- ADAM9 (ADAM metallopeptidase domain 9)
- ATF3 (activating transcription factor 3)
- ASAP2 (ArfGAP with SH3 domain, ankyrin repeat and PH domain 2)
- EXOC6B (exocyst complex component 6B)
- UTRN (utrophin)
- VIM (vimentin)

Decreased expression (100):
- MT2A (metallothionein 2A)
- SERPINE1 (serpin family E member 1)
- SERPINA1 (serpin family A member 1)
- APOB (apolipoprotein B)
- GPC3 (glypican 3)
- TPT1 (tumor protein, translationally-controlled 1)
- SLC38A2 (solute carrier family 38 member 2)
- RBM25 (RNA binding motif protein 25)
- RPLP1 (ribosomal protein lateral stalk subunit P1)
- FNDC3B (fibronectin type III domain containing 3B)
- ACSL4 (acyl-CoA synthetase long chain family member 4)
- DHRS2 (dehydrogenase/reductase 2)
- EML4 (EMAP like 4)
- RPL11 (ribosomal protein L11)
- VPS54 (VPS54 subunit of GARP complex)
- TIMP1 (TIMP metallopeptidase inhibitor 1)
- RBM39 (RNA binding motif protein 39)
- EPAS1 (endothelial PAS domain protein 1)
- TNFSF14 (TNF superfamily member 14)
- FTL (ferritin light chain)
- RPS24 (ribosomal protein S24)
- SCD (stearoyl-CoA desaturase)
- RERE (arginine-glutamic acid dipeptide repeats)
- RUNX1 (RUNX family transcription factor 1)
- RPS19 (ribosomal protein S19)
- RPL26 (ribosomal protein L26)
- ELL2 (elongation factor for RNA polymerase II 2)
- ABCA5 (ATP binding cassette subfamily A member 5)
- RPLP2 (ribosomal protein lateral stalk subunit P2)
- RALGAPA2 (Ral GTPase activating protein catalytic subunit alpha 2)
- HNRNPH1 (heterogeneous nuclear ribonucleoprotein H1)
- RPL37A (ribosomal protein L37a)
- ID1 (inhibitor of DNA binding 1)
- RPS3 (ribosomal protein S3)
- PNISR (PNN interacting serine and arginine rich protein)
- GNAS (GNAS complex locus)
- CFB (complement factor B)
- ARID3A (AT-rich interaction domain 3A)
- PDGFB (platelet derived growth factor subunit B)
- MARCKS (myristoylated alanine rich protein kinase C substrate)
- PTPRF (protein tyrosine phosphatase receptor type F)
- A2M (alpha-2-macroglobulin)
- CRLS1 (cardiolipin synthase 1)
- GNAQ (G protein subunit alpha q)
- UBE2D2 (ubiquitin conjugating enzyme E2 D2)
- ARL6IP1 (ARL6 interacting reticulophagy regulator 1)
- RPS6 (ribosomal protein S6)
- TFPI (tissue factor pathway inhibitor)
- MT1X (metallothionein 1X)
- APOC1 (apolipoprotein C1)
- RPS21 (ribosomal protein S21)
- ZMYND8 (zinc finger MYND-type containing 8)
- MAP3K2 (mitogen-activated protein kinase kinase kinase 2)
- APOE (apolipoprotein E)
- NUCKS1 (nuclear casein kinase and cyclin dependent kinase substrate 1)
- ESF1 (ESF1 nucleolar pre-rRNA processing protein)
- MALT1 (MALT1 paracaspase)
- ITGA2 (integrin subunit alpha 2)
- MED13L (mediator complex subunit 13L)
- CHST15 (carbohydrate sulfotransferase 15)
- RRBP1 (ribosome binding protein 1)
- HP1BP3 (heterochromatin protein 1 binding protein 3)
- ITIH2 (inter-alpha-trypsin inhibitor heavy chain 2)
- PNRC1 (proline rich nuclear receptor coactivator 1)
- NF1 (neurofibromin 1)
- KIF21A (kinesin family member 21A)
- KMT2E (lysine methyltransferase 2E (inactive))
- SLC6A14 (solute carrier family 6 member 14)
- NT5C2 (5'-nucleotidase, cytosolic II)
- IER3 (immediate early response 3)
- NIPBL (NIPBL cohesin loading factor)
- WSB1 (WD repeat and SOCS box containing 1)
- ZSWIM5 (zinc finger SWIM-type containing 5)
- ANKRD12 (ankyrin repeat domain 12)
- RPL12 (ribosomal protein L12)
- MIDN (midnolin)
- RPL32 (ribosomal protein L32)
- KDM3A (lysine demethylase 3A)
- LOC112694756 (uncharaterized LOC112694756)
- LRMDA (leucine rich melanocyte differentiation associated)
- RPS12 (ribosomal protein S12)
- PLEKHA1 (pleckstrin homology domain containing A1)
- EGR1 (early growth response 1)
- USP3 (ubiquitin specific peptidase 3)
- ASXL1 (ASXL transcriptional regulator 1)
- VPS13A (vacuolar protein sorting 13 homolog A)
- LRRTM4 (leucine rich repeat transmembrane neuronal 4)
- WAC (WW domain containing adaptor with coiled-coil)
- MAN1A1 (mannosidase alpha class 1A member 1)
- SMCHD1 (structural maintenance of chromosomes flexible hinge domain containing 1)
- TMEM51 (transmembrane protein 51)
- AFDN (afadin, adherens junction formation factor)
- SRRM1 (serine and arginine repetitive matrix 1)
- PHIP (PHIP subunit of CUL4-Ring ligase complex)
- ARHGEF12 (Rho guanine nucleotide exchange factor 12)
- OGA (O-GlcNAcase)
- PUM2 (pumilio RNA binding family member 2)
- RPL19 (ribosomal protein L19)
- FGG (fibrinogen gamma chain)
- NR6A1 (nuclear receptor subfamily 6 group A member 1)

Gene list: Temuterkib_HepG2/C3A
Temuterkib perturbation in HepG2/C3A cell line (Tahoe Therapeutics)
